Set: CPC006 NCIH2073 6H-vx-680-10.0
Species: Homo sapiens
Database: Enrichr library LINCS L1000 Chem Pert
Set type: genes differentially expressed after treatment with a drug or compound
Resource: https://clue.io/

Up-regulated or higher (38):
ZNF493, DECR2, DLGAP1, IDH1, EP300, CHRDL1, ZNF862, NAXD, BET1, CASQ2, AGK, NPRL3, ATP6V0E1, GCLC, PYCR3, ADCY9, AOX1, CASP10, CBFA2T2, DSG2, LST1, IFT81, ALDOB, ANKRD27, ST8SIA3,
CDC45, CIZ1, PMAIP1, OGDH, IFT122, BABAM2, LILRB3, CCKBR, GNB5, FZD1, BTBD1, CLTA, TFDP1

Down-regulated or lower (100):
- ACSBG1 (acyl-CoA synthetase bubblegum family member 1)
- ADCK2 (aarF domain containing kinase 2)
- ADRA1A (adrenoceptor alpha 1A)
- ANGPT2 (angiopoietin 2)
- ANK2 (ankyrin 2)
- AP1M2 (adaptor related protein complex 1 subunit mu 2)
- APBB2 (amyloid beta precursor protein binding family B member 2)
- APMAP (adipocyte plasma membrane associated protein)
- ARHGAP28 (Rho GTPase activating protein 28)
- ARHGAP33 (Rho GTPase activating protein 33)
- ARID4B (AT-rich interaction domain 4B)
- ASXL2 (ASXL transcriptional regulator 2)
- ATG9A (autophagy related 9A)
- ATP2B1 (ATPase plasma membrane Ca2+ transporting 1)
- AURKA (aurora kinase A)
- BAHCC1 (BAH domain and coiled-coil containing 1)
- BBS4 (Bardet-Biedl syndrome 4)
- BTC (betacellulin)
- BZW1 (basic leucine zipper and W2 domains 1)
- C5 (complement C5)
- CAPZA2 (capping actin protein of muscle Z-line subunit alpha 2)
- CASP2 (caspase 2)
- CCDC81 (coiled-coil domain containing 81)
- CCHCR1 (coiled-coil alpha-helical rod protein 1)
- CCNB1 (cyclin B1)
- CD86 (CD86 molecule)
- CDC14B (cell division cycle 14B)
- CDC40 (cell division cycle 40)
- CDK10 (cyclin dependent kinase 10)
- CDK13 (cyclin dependent kinase 13)
- CFLAR (CASP8 and FADD like apoptosis regulator)
- CHEK1 (checkpoint kinase 1)
- CLEC7A (C-type lectin domain containing 7A)
- CORO1A (coronin 1A)
- CPSF7 (cleavage and polyadenylation specific factor 7)
- CREB3L1 (cAMP responsive element binding protein 3 like 1)
- CREBBP (CREB binding lysine acetyltransferase)
- CTDP1 (CTD phosphatase 1)
- DDX31 (DEAD-box helicase 31)
- DDX60 (DExD/H-box helicase 60)
- DICER1 (dicer 1, ribonuclease III)
- DNAI2 (dynein axonemal intermediate chain 2)
- DNASE1L1 (deoxyribonuclease 1 like 1)
- DOCK9 (dedicator of cytokinesis 9)
- DUSP4 (dual specificity phosphatase 4)
- EIF2B3 (eukaryotic translation initiation factor 2B subunit gamma)
- EIF5A (eukaryotic translation initiation factor 5A)
- ENPP1 (ectonucleotide pyrophosphatase/phosphodiesterase 1)
- ESS2 (ess-2 spliceosome associated protein)
- FOXO1 (forkhead box O1)
- GABRR2 (gamma-aminobutyric acid type A receptor subunit rho2)
- GDI2 (GDP dissociation inhibitor 2)
- HBB (hemoglobin subunit beta)
- HLA-DRA (major histocompatibility complex, class II, DR alpha)
- HLF (HLF transcription factor, PAR bZIP family member)
- IGFBP1 (insulin like growth factor binding protein 1)
- IKBKB (inhibitor of nuclear factor kappa B kinase subunit beta)
- IL16 (interleukin 16)
- IL22RA1 (interleukin 22 receptor subunit alpha 1)
- IPO9 (importin 9)
- KANSL2 (KAT8 regulatory NSL complex subunit 2)
- LIMCH1 (LIM and calponin homology domains 1)
- MRPL19 (mitochondrial ribosomal protein L19)
- MRPS2 (mitochondrial ribosomal protein S2)
- MYBL2 (MYB proto-oncogene like 2)
- NABP1 (nucleic acid binding protein 1)
- NPBWR2 (neuropeptides B and W receptor 2)
- NPEPL1 (aminopeptidase like 1)
- NR2F6 (nuclear receptor subfamily 2 group F member 6)
- PKLR (pyruvate kinase L/R)
- PLP1 (proteolipid protein 1)
- PLS3 (plastin 3)
- PLSCR2 (phospholipid scramblase 2)
- PLXNA1 (plexin A1)
- PNLIPRP2 (pancreatic lipase related protein 2 (gene/pseudogene))
- PODNL1 (podocan like 1)
- RARB (retinoic acid receptor beta)
- REEP4 (receptor accessory protein 4)
- RFPL2 (ret finger protein like 2)
- RFX1 (regulatory factor X1)
- RGS10 (regulator of G protein signaling 10)
- RHOV (ras homolog family member V)
- RNASEH2A (ribonuclease H2 subunit A)
- RPA1 (replication protein A1)
- RPL18 (ribosomal protein L18)
- RREB1 (ras responsive element binding protein 1)
- SERPINB13 (serpin family B member 13)
- SH3BP5 (SH3 domain binding protein 5)
- SIKE1 (suppressor of IKBKE 1)
- SKIC2 (SKI2 subunit of superkiller complex)
- SLC29A1 (solute carrier family 29 member 1 (Augustine blood group))
- SLC30A10 (solute carrier family 30 member 10)
- SLC38A6 (solute carrier family 38 member 6)
- SLC3A2 (solute carrier family 3 member 2)
- SLC5A6 (solute carrier family 5 member 6)
- SOX11 (SRY-box transcription factor 11)
- SPINK2 (serine peptidase inhibitor Kazal type 2)
- SRC (SRC proto-oncogene, non-receptor tyrosine kinase)
- TMEM230 (transmembrane protein 230)
- ZNF329 (zinc finger protein 329)
